Set: BRD-K77480336_-666_MCF7_24.0_h_10.0_um
Species: Homo sapiens
Database: Harmonizome dataset LINCS L1000 CMAP Signatures of Differentially Expressed Genes for Small Molecules
Set type: small molecule perturbation
Association: gene-small molecule associations by differential expression of gene following small molecule perturbation
Measurement: gene expression by L1000 assay

Increased expression (40):
1060P11.3 AKR1B10 ANXA3 ANXA4 AREG BTG1 BTG2 CD24 CDKN1A DDIT4 DUSP1 DUSP4 FST GADD45A GRN H1-2 H2AC6 H2BC21 H2BC4 H2BC5 H3C10 IFI27 INHBB ITGA3 KRT19
L1CAM MAGED1 MIR22HG MVP NEFL NRCAM RIOK3 SIK1 SLC67A1 SOX4 ST6GALNAC2 TFAP2B TRIM22 YPEL5 ZMAT3

Decreased expression (113):
- ASF1B (anti-silencing function 1B histone chaperone)
- ASPM (assembly factor for spindle microtubules)
- ATAD2 (ATPase family AAA domain containing 2)
- AURKB (aurora kinase B)
- BIRC5 (baculoviral IAP repeat containing 5)
- BLM (BLM RecQ like helicase)
- BRCA1 (BRCA1 DNA repair associated)
- BUB1 (BUB1 mitotic checkpoint serine/threonine kinase)
- C7 (complement C7)
- CCNA2 (cyclin A2)
- CCNB2 (cyclin B2)
- CCNE2 (cyclin E2)
- CD200 (CD200 molecule)
- CDC25A (cell division cycle 25A)
- CDC45 (cell division cycle 45)
- CDC6 (cell division cycle 6)
- CDCA8 (cell division cycle associated 8)
- CDK1 (cyclin dependent kinase 1)
- CDKN2C (cyclin dependent kinase inhibitor 2C)
- CDKN3 (cyclin dependent kinase inhibitor 3)
- CDT1 (chromatin licensing and DNA replication factor 1)
- CENPA (centromere protein A)
- CENPF (centromere protein F)
- CENPM (centromere protein M)
- CENPN (centromere protein N)
- CENPU (centromere protein U)
- CEP55 (centrosomal protein 55)
- CKS1B (CDC28 protein kinase regulatory subunit 1B)
- DLGAP5 (DLG associated protein 5)
- DSCC1 (DNA replication and sister chromatid cohesion 1)
- DTL (denticleless E3 ubiquitin protein ligase adapter)
- ENPP2 (ectonucleotide pyrophosphatase/phosphodiesterase 2)
- ESPL1 (extra spindle pole bodies like 1, separase)
- EXO1 (exonuclease 1)
- FANCI (FA complementation group I)
- FEN1 (flap structure-specific endonuclease 1)
- FOXM1 (forkhead box M1)
- GINS2 (GINS complex subunit 2)
- GTSE1 (G2 and S-phase expressed 1)
- H2AZ1 (H2A.Z variant histone 1)
- H4C3 (H4 clustered histone 3)
- HJURP (Holliday junction recognition protein)
- HMMR (hyaluronan mediated motility receptor)
- HOXC10 (homeobox C10)
- HOXC6 (homeobox C6)
- IMPA2 (inositol monophosphatase 2)
- ITGAE (integrin subunit alpha E)
- KIF11 (kinesin family member 11)
- KIF14 (kinesin family member 14)
- KIF15 (kinesin family member 15)
- KIF18B (kinesin family member 18B)
- KIF20A (kinesin family member 20A)
- KIF23 (kinesin family member 23)
- KIF2C (kinesin family member 2C)
- KIF4A (kinesin family member 4A)
- LIG1 (DNA ligase 1)
- LMNB1 (lamin B1)
- LUM (lumican)
- MAD2L1 (mitotic arrest deficient 2 like 1)
- MCM10 (minichromosome maintenance 10 replication initiation factor)
- MCM2 (minichromosome maintenance complex component 2)
- MCM4 (minichromosome maintenance complex component 4)
- MCM5 (minichromosome maintenance complex component 5)
- MELK (maternal embryonic leucine zipper kinase)
- MKI67 (marker of proliferation Ki-67)
- MTHFD1 (methylenetetrahydrofolate dehydrogenase, cyclohydrolase and formyltetrahydrofolate synthetase 1)
- MYBL2 (MYB proto-oncogene like 2)
- NCAPG (non-SMC condensin I complex subunit G)
- NCAPG2 (non-SMC condensin II complex subunit G2)
- NCAPH (non-SMC condensin I complex subunit H)
- NDC80 (NDC80 kinetochore complex component)
- NEIL3 (nei like DNA glycosylase 3)
- NEK2 (NIMA related kinase 2)
- NUSAP1 (nucleolar and spindle associated protein 1)
- PBK (PDZ binding kinase)
- PCLAF (PCNA clamp associated factor)
- PCNA (proliferating cell nuclear antigen)
- PIMREG (PICALM interacting mitotic regulator)
- PLK1 (polo like kinase 1)
- PLK4 (polo like kinase 4)
- PLS3 (plastin 3)
- PRC1 (protein regulator of cytokinesis 1)
- PRIM1 (DNA primase subunit 1)
- RACGAP1 (Rac GTPase activating protein 1)
- RAD51AP1 (RAD51 associated protein 1)
- RFC2 (replication factor C subunit 2)
- RFC3 (replication factor C subunit 3)
- RFC4 (replication factor C subunit 4)
- RNASEH2A (ribonuclease H2 subunit A)
- RRM2 (ribonucleotide reductase regulatory subunit M2)
- SHCBP1 (SHC binding and spindle associated 1)
- SLC7A11 (solute carrier family 7 member 11)
- SMC2 (structural maintenance of chromosomes 2)
- SNRNP25 (small nuclear ribonucleoprotein U11/U12 subunit 25)
- SPAG5 (sperm associated antigen 5)
- SPC25 (SPC25 component of NDC80 kinetochore complex)
- STMN1 (stathmin 1)
- SUV39H1 (SUV39H1 histone lysine methyltransferase)
- TIMELESS (timeless circadian regulator)
- TK1 (thymidine kinase 1)
- TMPO (thymopoietin)
- TOP2A (DNA topoisomerase II alpha)
- TPX2 (TPX2 microtubule nucleation factor)
- TRIP13 (thyroid hormone receptor interactor 13)
- TROAP (trophinin associated protein)
- TTK (TTK protein kinase)
- TYMS (thymidylate synthetase)
- UBE2C (ubiquitin conjugating enzyme E2 C)
- UBE2S (ubiquitin conjugating enzyme E2 S)
- USP1 (ubiquitin specific peptidase 1)
- ZNF586 (zinc finger protein 586)
- ZWILCH (zwilch kinetochore protein)
- ZWINT (ZW10 interacting kinetochore protein)
